# 3d ANIT

Organism: Rattus norvegicus
Source: Enrichr library TG GATES 2020
Set type: genes differentially expressed in rat or human cells and tissues after a compound
Resource: https://toxico.nibiohn.go.jp/english/

Genes (360):
Abcc8, Abracl, Acacb, Actn1, Adgrf5, Aif1, Akr7a3, Aldh1a1, Anxa2, Aoc1, Ap1s2, Aqp7, Arhgap11a, Arhgap9, Arpc1b, Arpin, Arpp19, Asf1b, Aspm, Atad2, Atp5if1, Atxn7l1, Aurka, Aurkb, B4galt5,
Bbs5, BCL2A1A, Bdh2, Bex3, Birc5, Bkgd, Bmf, Bub1, C2h4orf46, Ca3, Capg, Cavin3, Cbx5, Ccdc167, Ccdc34, Ccdc66, Ccl26, Ccl6, Ccna2, Ccnb1, Ccnb2, Ccnd1, Ccne2, Ccng1, Ccnl2,
Cd53, Cd5l, Cd68, Cdc20, Cdc50b, Cdca3, Cdca5l1, Cdca8, Cdkn2c, Cdkn3, Cdt1, Cenpe, Cenpf, Cenpk, Cenpn, Cenpq, Cenpw, Ces1d, Cks2, Cldn10, Clec10a, Clec4a3, Cped1, Crem, Crip1,
Cryl1, Csad, Csrp2, Ctps2, Ctsz, Cxadr, Cyba, Cyp1a1, Cyp1a2, Cyp26b1, Cyp2d4, Dctpp1, Depdc1, Dlgap1, Dnajc9, Dscc1, Dtymk, Dusp1, Dut, DYNLT1A, E2f8, Ect2, Ehbp1, Lbp, Enc1,
Epb41l5, Epcam, Epsti1, Erg28, Esco2, Etfbkmt, Exo5, Extl1, Fabp2, Fcgr3a, Fcnb, Fen1, Fmo1, Foxh1, Foxm1, G0s2, Gas5, Gbp2, Gca, Ggt5, Gins1, Gins4, GM4961, Gmnn, Gnai3,
Gngt2, Gpcpd1, Gsta3, Gstm3, Gstp3, H2ax, Hacl1, Hat1, Haus4, Hmgn2, Hmmr, Hnrnpa1, Hnrnpu, Hopx, Hpf1, Hpgds, Hspa14, Hycc2, Hyls1, Ifi27l2a, Ifitm1, Ifitm3, Igsf6, Igtp, Il1r1,
Inhba, Inhbc, Inhbe, Insig2, Irx1, Isg20, Itga7, Jpt1, Jun, Kif11, Kif18b, Kif20a, Kif20b, Kif22, Kif23, Klf6, Knstrn, Krt18, Krt87, Lcn2, Cdk1, Lgals1, Lgals3, Lin9, Llgl2,
Lmna, Lmnb1, LOC100911506, LOC100911946, LOC100912093, LOC100912602, LOC102546572, LOC102552343, LOC102555400, LOC134484068, Lsm2, Ly86, Lyrm2, Lyz2, Mad2l1, Mboat1, MCHM2, Mcm3, Mcm4, Mcm5, Mcm6, Mcm7, Med31, Melk, Mki67,
Mme, Mmp15, Mnd1, Mtmr7, Mvp, Mybl1, Napsa, Ncapd2, Ndc1, Nectin2, Neurl3, Nfe2l2, Nmi, Nop58, Nqo1, Nr0b2, Nrbp2, Nrg1, Nsmce2, Nuf2, Nusap1, Odc1, Odf2l, Olr59, Omd,
Otulinl, Pabpc1l2a, Pabpn1, Pclaf, Pcna, Pdia5, Pgp, Pilra, Pip4p2, Pkib, Pla1a, Pla2g12a, Pla2g2d, Pla2g4a, Plgrkt, Plin3, Plk1, Plk4, Plod2, Plpp2, Plscr1, Rpa2, Ppil1, Ppp1r3b, Ppp2r1b,
Prc1, Prkcb, Prps2, PRSS43, Psip1, Psmb10, Psmb8, Psmb9, Pter, Ptgfrn, Ptgs1, Ptpdc1, Ptrh1, Pttg1, Pycard, Racgap1, Rad18, Rad51b, Rb1, Rbbp8, Rbl1, Rbm39, Rbm5, Rbms1, Rfc2,
Rfc3, Rfc4, Rhoc, Ripk3, Rras, Rrm1, RT1-CE5, Rt1-ec2, RT1-S3, S100a10, S100a11, S1pr2, Sass6, Saxo6, Sec24b, Selenoh, Sfpq, Sh3bgrl3, Sh3yl1, Shcbp1, Siva1, Ska1, Slbp, Slc19a2, Slc22a8,
Slc25a24, Slc37a4, Ca1, Slc4a4, Slc6a6, Slc8a1, Slco1a1, Smc2, Smc4, Snrpa1, Snrpf, Sparcl1, Spc24, Spc25, Srd5a3, Sri, Syf2, Tacc3, Tagln, Tagln2, Tcf19, TCPM1, Timp1, Timp2, Tk1,
Tm6sf1, Tmem106a, Tmem144, Tnfrsf12a, Top2a, Tpm3, Tspan8, Tsx, Ttk, Tubb5, Tubb6, Tusc3, Tyms, Tyrobp, Ubash3a, Ube2c, Ube2s, Ugt2b, Uhrf1, Upb1, Urad, Usp1, Vim, Vrk1, Wfdc21,
Xpnpep3, Xpo1, Xtbd1, Yeats4, Ywhaq-ps1, Zdhhc2, Zfp207, Zfp367, Zwilch, Zwint
